Gene set: CHP2
Species: Homo sapiens
Database: Harmonizome dataset CM4AI KOLF21J CRISPRi Gene Perturbation Atlas
Description: calcineurin-like EF-hand protein 2. This gene product is a small calcium-binding protein that regulates cell pH by controlling plasma membrane-type Na+/H+ exchange activity. This protein shares sequence similarity with calcineurin B and can bind to and stimulate the protein phosphatase activity of calcineurin A (CnA) and functions in the calcineurin/NFAT (nuclear factor of activated T cells) signaling pathway. Another member of the CHP subfamily, Calcineurin B homologous protein 1, is located on Chromosome 15 and is an inhibitor of calcineurin activity and has a genetic phenotype associated with Parkinson's Disease (OMIM:606988). This gene was initially identified as a tumor-associated antigen and was previously referred to as Hepatocellular carcinoma-associated antigen 520. [provided by RefSeq, Jul 2013] (NCBI Entrez Gene Database, 63928)
Set type: gene perturbation
Association: gene-gene perturbation associations by differential expression of gene A following perturbation of gene B
Measurement: gene expression by RNA-seq

Increased expression (205):
RSPH10B2, ASB12, KRT15, OR4D1, NXPH4, PTPN20, MS4A4E, C3AR1, CFAP74, CRYBA1, PIK3R6, OTP, GLYATL1B, PCDHA3, PIH1D2, TMEM40, CXCR4, SGPP2, NOTCH2NLB, CPNE8-AS1, CLEC5A, GPR52, IL22RA1, GJA4, CAPN14,
ACOT1, RLBP1, PVRIG, HES2, NTRK2, PLVAP, SLCO1B3, PDIA2, PCDHB1, OSGIN1, TMEM132C, HIC1, BMP5, COL15A1, DRGX, UTS2R, CD68, C1orf146, GADL1, PTGFR, FHL5, REN, NEU4, SCNN1G, BATF,
SH2D7, OR6J1, PRB2, PCDHB12, TBC1D3B, KRT80, ELOVL3, HTRA4, HBG2, HBG1, HTD2, SMIM40, SPATA46, SLC49A3, GSTT4, GARIN6, TEX46, EZHIP, SMIM43, RHEX, CIMIP7, COL3A1, SMPX, SAG, NXPE4,
EDAR, NPIPB9, SLC12A1, CCDC126, PIWIL1, PLEK2, DYNAP, LRRN4CL, OSTN, OR7D2, GATA6, UGT2B4, OR51M1, GC, SRPK3, ASB4, LOC114841035, NPY2R, HOXD3, WFDC9, PRM1, KLHL41, MAP3K19, GLOD5, KNCN,
AQP7, KLHL6, GOLGA8M, C18orf63, ERICH4, LRRC46, CCDC154, ERMN, CMTM5, SMYD1, CLEC4C, IL36R, CSHL1, ERVV-1, C1orf105, OR13G1, PSG8, PSG3, SOSTDC1, LY9, GSTA2, GDPD3, FGB, ITGA10, C8orf89,
CYP26B1, FOXE1, CAGE1, ALDH3B1, CEACAM16, RNF222, SLC7A4, DEFB134, CD80, IL17D, HTR4, GOLGA8K, DMRTC1, MLC1, GCM1, TRPM5, LPO, TMEM87B, GPD1, ACKR2, POU3F3, RNASE7, KRT86, PRKCH, DNER,
RGS16, TRAF6, RTN4RL1, TINCR, BAG6, HPS1, ZNF675, DCDC2, RELL2, ZBTB39, C16orf89, RALBP1, GMDS, RHOT1, DOP1A, DNASE1L1, PPM1L, MANSC1, PTPRQ, CDH22, PSMA8, PLK4, PEG10, LSM8, FCGBP,
S100Z, LHX1, HSD17B1, VARS2, LTB, BDKRB1, RALYL, HSD3B7, TALDO1, LIPA, RBM24, SLC7A7, EPHX2, XRCC3, VMA21, UBE2J2, SCLY, NTN4, NDUFA6, SCART1, CIAO3, DEPDC7, GPR173, H3-3B, PCNX2,
AGPAT3, SIRAL1, MIGA2, JAM2, KRCC1

Decreased expression (70):
- RUMY3 (RUMY family member 3)
- PLEKHN1 (pleckstrin homology domain containing N1)
- CASQ1 (calsequestrin 1)
- COL11A2 (collagen type XI alpha 2 chain)
- ZNF750 (zinc finger protein 750)
- EPHA5 (EPH receptor A5)
- LANCL3 (LanC like family member 3)
- TMPRSS11A (transmembrane serine protease 11A)
- EBF2 (EBF transcription factor 2)
- PPP1R3G (protein phosphatase 1 regulatory subunit 3G)
- ZPLD1 (zona pellucida like domain containing 1)
- GBA3 (glucosylceramidase beta 3 (gene/pseudogene))
- ALOX15B (arachidonate 15-lipoxygenase type B)
- A1CF (APOBEC1 complementation factor)
- KCNH3 (potassium voltage-gated channel subfamily H member 3)
- DRP2 (dystrophin related protein 2)
- HSPB6 (heat shock protein family B (small) member 6)
- FAM209A (family with sequence similarity 209 member A)
- LCN10 (lipocalin 10)
- KASH5 (KASH domain containing 5)
- CNTN5 (contactin 5)
- MEIKIN (meiotic kinetochore factor)
- PGAM2 (phosphoglycerate mutase 2)
- HTR6 (5-hydroxytryptamine receptor 6)
- SLCO2B1 (solute carrier organic anion transporter family member 2B1)
- SLC22A24 (solute carrier family 22 member 24)
- SPMIP3 (sperm microtubule inner protein 3)
- HPSE (heparanase)
- ITLN2 (intelectin 2)
- ZEB1 (zinc finger E-box binding homeobox 1)
- NEK5 (NIMA related kinase 5)
- PPFIBP2 (PPFIB scaffold protein 2)
- DNTTIP2 (deoxynucleotidyltransferase terminal interacting protein 2)
- PGRMC2 (progesterone receptor membrane component 2)
- GPATCH8 (G-patch domain containing 8)
- ERBB3 (erb-b2 receptor tyrosine kinase 3)
- FBXO33 (F-box protein 33)
- TLR3 (toll like receptor 3)
- ANKFY1 (ankyrin repeat and FYVE domain containing 1)
- PLEKHG4 (pleckstrin homology and RhoGEF domain containing G4)
- POLR3GL (RNA polymerase III subunit GL)
- AGER (advanced glycosylation end-product specific receptor)
- DCHS2 (dachsous cadherin-related 2)
- NAALADL2 (N-acetylated alpha-linked acidic dipeptidase like 2)
- TMED6 (transmembrane p24 trafficking protein 6)
- SYT4 (synaptotagmin 4)
- FSTL3 (follistatin like 3)
- LOC124904542 (uncharacterized LOC124904542)
- PP2D1 (protein phosphatase 2C like domain containing 1)
- NUTM2G (NUT family member 2G)
- PPP1R3C (protein phosphatase 1 regulatory subunit 3C)
- CRADD (CARD and death domain containing adaptor protein)
- GOLGA7 (golgin A7)
- MRPS34 (mitochondrial ribosomal protein S34)
- KIDINS220 (kinase D interacting substrate 220)
- RBM44 (RNA binding motif protein 44)
- ARHGAP42 (Rho GTPase activating protein 42)
- USP12 (ubiquitin specific peptidase 12)
- RPF2 (ribosome production factor 2 homolog)
- LAPTM4A (lysosomal protein transmembrane 4 alpha)
- AP3D1 (adaptor related protein complex 3 subunit delta 1)
- TPR (translocated promoter region, nuclear basket protein)
- PRUNE1 (prune exopolyphosphatase 1)
- IGSF22 (immunoglobulin superfamily member 22)
- ZNF274 (zinc finger protein 274)
- COL12A1 (collagen type XII alpha 1 chain)
- MAP3K6 (mitogen-activated protein kinase kinase kinase 6)
- UQCRFS1 (ubiquinol-cytochrome c reductase, Rieske iron-sulfur polypeptide 1)
- SPSB1 (splA/ryanodine receptor domain and SOCS box containing 1)
- HPS6 (HPS6 biogenesis of lysosomal organelles complex 2 subunit 3)
